ASNS
Homo sapiens, Enrichr library LINCS L1000 CRISPR KO Consensus Sigs

Set type: genes differentially expressed after knockdown, knockout, mutation or overexpression of the named gene
Resource: https://maayanlab.cloud/sigcom-lincs/#/Download

Up-regulated or higher (242):
IFITM3, IER5, CXCL9, BBOX1, TNFRSF10B, SAT1, IFIT3, CTSD, IDO1, MEST, S100A8, JUNB, CFB, APOL6, PSMB9, TRIM22, DNAJA3, IFIH1, NT5E, PFKP, CD59, JUP, CLTB, SMURF2, TRAF3IP2,
CD79B, PPP1R15A, TCEAL4, CAST, ANXA3, PACSIN2, SLC25A6, MT1G, PROM1, ICA1, ZFP36, GRB7, LGALS3BP, MX1, XBP1, MBP, CRABP1, ISG15, TM4SF1, GALNT14, ADAMTS1, OPTN, ECM1, CCNB1IP1, USP18,
ARHGEF2, GGT1, NR4A2, AP2B1, GSTM3, AMDHD2, TUFT1, TIMM22, TMEM140, IFIT1, RCAN1, RAP1GAP2, PERP, GYPC, PLAU, SMAD3, CD34, HOXB7, GABRP, KRT7, TPM1, GSTP1, XAF1, BAZ2B, MVP,
SAV1, STX7, SH3BGRL, GADD45A, TP53, TNFAIP1, RRAGC, PLK2, ANXA4, IFI44L, AKT3, GPNMB, CSRP1, CRISP3, UBE2L6, HERC6, IFI35, PIP5K1B, FOSL2, DDIT4, SLC2A10, RSAD2, EIF1, INSM1, CAPN3,
CDKN1A, KLK5, DRAM1, KANK1, HLA-F, DNAJC12, NFIL3, VEGFC, BASP1, IFI27, INA, SLC38A2, DEPP1, BEX4, GPX3, SERPINB5, MBOAT7, ADM, IGFBP6, FOSL1, MMP10, FOLR1, NUPR1, OAS1, ZNF33B,
GRB10, LAMC2, KLF9, GJA1, TSPAN4, METRN, SIK1, VLDLR, ABLIM1, BTG1, KRAS, FTH1, DDX60, TP53I3, ASNS, PTK2, CXCL12, TNFSF10, MLPH, SCGB2A1, MT1HL1, TUBA1A, CXCL10, TUBA4A, ORAI3,
NPR3, PHGDH, MMP1, MAP1LC3B, BECN1, PSMB8, CXCR4, CXCL11, FOSB, GRN, GNAS, GULP1, AMIGO2, TNFRSF12A, DDIT3, SLC7A1, ATP6V1D, LARP6, SLC38A1, ISG20, SNCA, NVL, IFITM1, TSC22D3, BEX3,
EHF, ATF3, KRT15, BBX, S100A14, SERPINB2, IFIT5, CD44, MOSPD1, PAPSS2, IFI6, PCK2, S100A9, MLLT3, INHBA, GBP2, SMPDL3A, PFKM, SERPINB1, RABGAP1L, EMX2, TNFSF4, QDPR, TCTA, SOCS2,
TXNIP, OASL, SCG5, RHOB, STOM, PSAP, HMGA1, VEGFA, YPEL5, L1CAM, CHGB, MAP7, GALC, OLFML2A, GSK3B, IFI44, OAS2, ZBTB38, MGLL, SORBS3, DHX32, ATF4, PLPP3, MAFF, CTBP2,
RPS4Y1, COL4A5, ARMCX1, CHAC1, NUAK1, INPP4B, KLF2, EXT1, KCNJ15, MX2, GABARAPL1, ASS1, NRIP1, OXA1L, LXN, LRP2, ATP9A

Down-regulated or lower (245):
ABCC3, ABHD3, ACAD8, ADGRL2, AEBP1, AMFR, ANKRD10, ANP32E, ANPEP, AOPEP, APOB, APOC2, ATAD2, ATP8B1, BAG2, BAMBI, BARD1, BGN, BIRC3, BUD23, C1R, CACYBP, CADM1, CAV2, CCL2,
CCL20, CCNB1, CCNE2, CD320, CDH2, CDO1, CEP55, CFI, CHI3L1, CHI3L2, CHN1, CKLF, CLEC11A, CNN3, COL14A1, COL15A1, COL6A2, CPOX, CREBZF, CSF2RB, CSPG5, CTNNAL1, CTSZ, CXCL14, DBF4,
DHCR24, DHRS11, DHRS2, DIRAS3, DMBT1, DPYSL3, EGLN3, EIF4G1, ELN, EMP2, EVL, F13A1, FABP1, FABP5, FADS1, FCER1A, FCER1G, FGB, FGFR3, FTO, GATA2, GATM, GGH, GINS2, GPC3,
GPSM2, GSTA4, GSTT1, HEATR1, HEATR3, HELLS, HMGB1, HMGCS1, HMGCS2, HNRNPA0, HNRNPA2B1, HNRNPR, HOXC6, HP, HS3ST1, HSD11B1, IFNAR2, IGF1, IGFBP5, IGFLR1, IL17RB, IL27RA, INSIG1, IPO5, ITGA4,
ITGAE, JPT1, KCTD12, KCTD5, KIF14, KIF18B, KIF20A, LAMP5, LBR, LEF1, LMNB1, LPL, LRP12, LRP4, LSM5, LYPD1, LYZ, MAD2L1, MAFB, MAGEA12, MAGEA3, MAGEA6, MAOA, MCM5, MCM7,
MDFIC, MDK, MMD, MMP12, MSANTD2, MTERF3, MYBL1, MYH11, NAA40, NAE1, NCAPD3, NFATC3, NID1, NLGN4X, NLRP2, NMU, NPTX2, NRN1, NUSAP1, OIP5, OLFM1, OLFML2B, PAICS, PAPSS1, PBK,
PBX3, PCOLCE, PCSK5, PDIA4, PDSS1, PDZD2, PGGHG, PLA2G2A, PLBD1, PLCB3, PMM2, POGLUT2, POLE2, PON2, POP7, PRDX2, PRKCA, PRKCB, PRKDC, PRRX1, PSD3, PTN, PTPRZ1, PWWP3A, QKI,
RAD21, RAMP1, RARRES2, RASA4, RDX, RPA3, RRM2, RUFY3, RUNX3, S100A10, S100A2, SAA4, SCAMP1, SCARB1, SCD, SDC2, SDHAF3, SDHD, SEC61G, SERINC5, SERPINA1, SERPINA3, SERPINF1, SFRP4, SIRT3,
SKP2, SLC16A1, SLC19A1, SLC1A3, SLC26A2, SLC26A3, SLC27A3, SLC39A6, SLIT2, SMC2, SNRPA1, SORBS1, SORD, SPINK1, SPTAN1, SQLE, SRSF1, ST6GAL1, STK17A, SYBU, TBL1XR1, TFF3, THAP11, THBS4, TMEM100,
TMEM109, TMEM123, TMEM255A, TMEM38B, TMEM70, TMT1A, TNC, TRPM4, TRRAP, TSEN2, TSPAN7, TTK, TUBB2A, TWIST1, UBL4A, UBR5, USP7, VCAN, ZBTB20, ZNF652
